# BRD-K46137903_-666_MCF7_6.0_h_10.0_um

Organism: Homo sapiens
Source: Harmonizome dataset LINCS L1000 CMAP Signatures of Differentially Expressed Genes for Small Molecules
Set type: small molecule perturbation
Association: gene-small molecule associations by differential expression of gene following small molecule perturbation
Measurement: gene expression by L1000 assay

Increased expression (17):
- ASPH (aspartate beta-hydroxylase)
- AZGP1 (alpha-2-glycoprotein 1, zinc-binding)
- C2CD2 (C2 calcium dependent domain containing 2)
- CA2 (carbonic anhydrase 2)
- CDKN2C (cyclin dependent kinase inhibitor 2C)
- EMP1 (epithelial membrane protein 1)
- GABRE (gamma-aminobutyric acid type A receptor subunit epsilon)
- H1-2 (H1.2 linker histone, cluster member)
- H2BC8 (H2B clustered histone 8)
- LGR5 (leucine rich repeat containing G protein-coupled receptor 5)
- LYZ (lysozyme)
- NT5E (5'-nucleotidase ecto)
- S100A8 (S100 calcium binding protein A8)
- S100A9 (S100 calcium binding protein A9)
- SERPINA1 (serpin family A member 1)
- TNFRSF11B (TNF receptor superfamily member 11b)
- TSPAN7 (tetraspanin 7)

Decreased expression (19):
- IGF1R (insulin like growth factor 1 receptor)
- ENPP1 (ectonucleotide pyrophosphatase/phosphodiesterase 1)
- BACE2 (beta-secretase 2)
- PEG10 (paternally expressed 10)
- MARCKS (myristoylated alanine rich protein kinase C substrate)
- TSPAN13 (tetraspanin 13)
- ZFPM2 (zinc finger protein, FOG family member 2)
- SNX7 (sorting nexin 7)
- MYL9 (myosin light chain 9)
- LGALS3BP (galectin 3 binding protein)
- DAPK1 (death associated protein kinase 1)
- IL1B (interleukin 1 beta)
- ADGRG2 (adhesion G protein-coupled receptor G2)
- TENT5A (terminal nucleotidyltransferase 5A)
- DPYSL2 (dihydropyrimidinase like 2)
- PRDX4 (peroxiredoxin 4)
- IFI27 (interferon alpha inducible protein 27)
- ETS1 (ETS proto-oncogene 1, transcription factor)
- FLRT3 (fibronectin leucine rich transmembrane protein 3)
